Gene list: Hutchinson-Gilford progeria syndrome UMLS CUI-C0033300 mouse GSE32609 sample 984
Species: Mus musculus
Database: Enrichr library Disease Perturbations from GEO
Study: GSE32609
Set type: genes differentially expressed in disease samples or models against controls
Resource: http://www.ncbi.nlm.nih.gov/geo/

Up-regulated or higher (265):
2610005L07Rik, Aass, Abca1, Abcg5, Abcg8, Acot12, Actg1, Aff4, Agt, Agxt, Ahcy, Aldh1l1, Apbb3, Apcs, Por, Arg1, Arih1, Asl, Tat, Atl2, Atp1b1, Atp2a2, Bnip3, Bnip3l, Brap,
Btg1, Btg2, C9orf72, Cab39l, Cd302, Cdkn1a, Cdo1, Chic2, Cobll1, Coq8a, Cp, Cps1, Crcp, Cry2, Cth, Ctsl, Cyp26a1, Cyp2b10, Cyp2c29, Cyp2c37, Cyp2c70, Cyp39a1, Cyp3a11, Cyp3a13, Cyp3a25,
Dapk1, Dcaf6, Dcn, Ddit4, Dstn, Eef1a1, Egfr, Egln2, Lbp, Ei24, Eif4ebp3, Eif5, Ell2, Epas1, Erbb3, Errfi1, Etnppl, Fam13a, Fau, Fgb, Fgg, Fgl1, Fh1, Fkbp5, Fmo3,
Furin, G6pc1, Gabarapl1, Gadd45b, Gadd45g, Garem1, Gde1, Gfra1, Gm12191, Gm13363, Gm5424, Gnmt, Got1, Gpcpd1, Gpld1, Gpt2, H1f2, H3f3b, Hal, Hamp, Herpud1, Hipk3, Hnf4a, Hp, Hpx,
Hsd17b13, Hspa5, Hspb8, Igfbp1, Il1r1, Il6ra, Insig2, Ip6k2, Ipmk, Irf2bp2, Irs2, Itih3, Kif21a, Klhl24, Kng1, Kng2, Kyat3, Lcn2, Lepr, Lncpint, Lpin1, Lpin2, Lrg1, Lrrc58, Lurap1l,
Malat1, Man1a, Man2a1, Map1lc3b, Map2k6, Mapkapk2, Mat1a, Mfsd2a, Mir682, Mknk2, Mon2, Mpzl1, Mpzl2, mt-Co2, Mt1, Mt2, Mtarc1, Nampt, Ncoa4, Nedd4l, Nfil3, Nnmt, Myc, Nr4a1, Sf1,
Nrbp2, Hrg, Nudt4, Oat, Orm2, Pah, Pck1, Pde3b, Pdlim1, Pgk1, Phaf1, Phf11c, Picalm, Pik3ap1, Pim3, Plk3, Pnpla2, Pnpla7, Ppargc1a, Ppp1r3g, Pptc7, Prg4, Pros1, Ptp4a1, Tns1,
Qsox1, Rack1, Rapgef4, Rbm3, Rbpms, Reps1, Retreg1, Rnf125, Rnf217, Rpl10a, Rpl12, Rpl18, Rpl18a, Rpl21, Rpl32, Rpl35, Rpl39, Rpl41, Rpl9, Rps16-ps2, Rps20, Rps26, Rps5, Rps6, Sds,
Scarb1, Scarna17, Sdc4, Sec14l4, Serinc1, Serinc3, Serpina3k, Serpina3m, Serpina3n, Sesn1, Setdb2, Sf3b1, Sfpq, Sgk1, Sik1, Sik3, Slc16a10, Slc20a1, Slc22a26, Slc25a15, Slc25a22, Slc25a3, Slc25a32, Slc25a33, Slc25a51,
Slc2a1, Slc37a4, Slc38a2, Slc38a4, Slc39a14, Slc43a3, Slc4a9, Slc7a2, Slc8b1, Slco1a4, Smg1, Snora28, Snora52, Snora73a, Snora73b, Snord104, Snord32a, Socs2, Sorbs3, Spring1, Sqstm1, Stat3, Sult1d1, Sult1e1, Susd6,
Tab2, Tbc1d15, Tcp11l2, Tdo2, Tead1, Tiparp, Tiprl, Tm4sf4, Trp53inp1, Ttpa, Txnip, Ube2d3, Wbp1l, Zbtb16, Zfp36l2

Down-regulated or lower (335):
A1cf, Aadac, Abcb4, Abcd2, Abcd3, Acaa1b, Acaa2, Acaca, Acad11, Acadm, Acat1, Acly, Acnat1, Acot3, Acot4, Acox1, Acsf2, Acsl1, Acsl5, Acsm1, Acsm5, Acss2, Acy3, Adh1, Adh4,
Adipor2, Afm, Agmat, Agpat2, Ak2, Akr1a1, Akr1c14, Akr1c20, Akr1c6, Alad, Alas1, Aldh1a1, Aldh1a7, Aldh2, Aldh3a2, Aldh9a1, Amacr, Anpep, Aox3, Apoa2, Apoc1, Apoc2, Apoe, Apof, Apon,
Aqp8, Aqp9, Atp5mc1, Atp5mf, AW112010, Bbox1, Bdh1, Bhmt, Bhmt2, C1rb, C4a, C4bp, C8g, C9, Ca3, Calr, Cat, Cd164, Cd81, Cers2, Ces1d, Ces1f, Ces3a, Ces3b, Cideb,
Cmah, Cmbl, Comt, Cpq, Cpt2, Crot, Cst3, Ctdsp1, Ctsb, Ctsc, Cyb5b, Cyb5r3, Cyp17a1, Cyp1a2, Cyp2a22, Cyp2a5, Cyp2b13, Cyp2b9, Cyp2c23, Cyp2c67, Cyp2d13, Cyp2d37-ps, Cyp2f2, Cyp2j5, Cyp3a44,
Cyp4a31, Cyp4a32, Cyp4f14, Cyp4v3, Cyp7a1, Cyp8b1, Dbi, Dbp, Decr1, Decr2, Dgat2, Dhcr24, Dhdh, Dhrs1, Dhrs3, Dhrs4, Dio1, Dpys, Dram2, Ech1, Eci1, Ehhadh, Elovl2, Elovl5, Elovl6,
Eno1, Eno1b, Ephx1, Erg28, Etfb, Fabp1, Fabp2, Fads1, Fads2, Fasn, Fbp1, Fdft1, Fdps, Fmo1, Fmo5, Ftl1, Galm, Gamt, Gclm, Ghr, Glo1, Glul, Glyat, Gm2a, Gm3579,
Gm4952, Gm6682, Gna12, Got2, Gpd1, Gpx1, Gsta3, Gstm3, Gstm4, Gstm6, Gstt1, Gstz1, Gulo, H2bc4, Haao, Hadh, Hadha, Hagh, Hao1, Hgfac, Hipk2, Hmgcr, Hmgcs1, Hmgcs2, Hpgd,
Hsd17b2, Hsd17b4, Hsd17b6, Hsd3b3, Hsp90ab1, Hykk, Idh1, Idi1, Ido2, Ifi27, Ifitm3, Igfbp4, Iigp1, Iigp1c, Inhbc, Inmt, Insig1, Isoc1, Keg1, Khk, Lamp1, Lect2, Lgals9, Lipa, Lipc,
Lipg, LOC100048884, Lonp2, Lpcat3, Lrp1, Ly6e, Maob, Masp2, Mgam, Mgll, Mgst1, Mir505, Msmo1, Msrb1, Mttp, Mug2, Mug3-ps, Mup2, Mup20, Mup3, Mup6, Mup7, Nadk, Nat8f2, Ndst1,
Nfe2l2, Nipsnap1, Nit2, Nr1h4, Nr1i3, Nsdhl, Nudt7, Nxpe2, Oaf, Ost4, Otc, Palmd, Pank1, Papss2, Paqr9, Pbld1, Pcbd1, Pctp, Pcyt2, Pdia4, Pecr, Pex11a, Pgrmc1, Pipox, Pklr,
Plin2, Plpp3, Pltp, Pon1, Ppara, Ppp2r5a, Prdx1, Prdx6, Proc, Prxl2a, Psmb3, Pxmp4, Pygl, Pzp2, Qdpr, Qprt, Rarres2, Rdh16, Rdh9, Reep6, Retsat, Rgn, Rida, Rnf170, S100a10,
Saa4, Sardh, Sc5d, Scd1, Sdr42e1, Sec14l2, Serpina6, Serpinc1, Serpind1, Serpinf1, Serping1, Shmt1, Sigmar1, Slc10a1, Slc16a2, Slc22a1, Slc22a23, Slc22a30, Slc23a1, Slc25a1, Mup1, Slc25a23, Slc2a2, Slc31a1, Slc38a3,
Slc40a1, Slc46a3, Slc6a13, Slc6a9, Slco1b2, Snrk, Sord, St3gal3, Sult2a8, Sult3a1, Me1, Tecr, Thrsp, Tkfc, Tle5, Tm7sf2, Tmbim6, Tmt1b, Trp53inp2, Tspan31, Tst, Ttc36, Ttr, Tuba1b, Tuba1c,
Txn1, Ugt1a10, Ugt2b34, Ugt2b5, Ugt3a1, Ugt3a2, Uox, Vnn1, Vwa8, Xylb
